Organism: Homo sapiens
Source: Enrichr library RNAseq Automatic GEO Signatures Human
Set type: genes differentially expressed between conditions of a GEO RNA-seq study

Up-regulated or higher (250):
TMEM256-PLSCR3, HSH2D, S100A12, YARS1, TIGAR, SPIB, CYRIB, TNFRSF1B, CXCR3, SIGLEC9, EIF4A1, IFNAR2, USP35, VASP, FUT3, EFTUD2, SUSD1, IFI16, SELE, PITPNM1, RRBP1, GPR4, DPAGT1, S100A8, FGR,
GINS3, WDR77, PLEKHO2, TCN1, GPR183, SMIM12, JAK3, S100A9, GYS1, S1PR4, FABP5, CDYL2, TPBG, CNN2, GPR65, KRT16P3, IRAK1, MDFI, MAP4K4, PPIL1, DNAJB11, DNASE1L3, SLAMF7, CD300LB, CD1D,
KRT6A, SLC2A6, SLC16A3, IGFBP4, AOAH, PMM2, THY1, RAC2, PROB1, TUBA1C, LCE3E, PITPNC1, CXCR1, ARL11, SLC2A3, SLC38A7, MPZL2, LYAR, GZMB, GALNT6, HRH3, IVL, SH2B3, ARHGDIB, AKR1B15,
ADPRH, NRP2, IL4R, S100A11, MEMO1, MYD88, SPRR1B, KPNA2, SERPINA1, SELL, HS3ST3A1, CTSB, TXNDC5, UPP1, CARD6, LAT2, COX10, AGAP2, SEC61A1, PLAU, GJB2, MLKL, FSCN1, PRKCQ, CCRL2,
DCUN1D5, CD7, SRM, TNC, KCTD21, MACROH2A1, CCT5, TYMP, FCMR, VMP1, MXD1, MARS1, ACTRT3, EHBP1L1, XPO6, FAM110C, YKT6, TARS1, SRGN, KRT16, SURF4, RALB, IFRD2, VCP, SELP,
NETO2, PPARD, LYZ, LAPTM5, MMP19, UNC13D, BASP1, COTL1, CH25H, ABCF2, SPTLC2, TPI1, ABCG4, FBLIM1, SASH3, PNP, TTC39A, LIMK1, RAN, GJB6, TUBB6, PPP6R1, PHTF1, MYO1F, RGS20,
PKM, LYN, COL4A2, MCUB, USB1, OAS2, TNFRSF10B, RCC1, CKAP4, BLNK, LRRC59, PDSS1, ENO1, THEMIS2, BCL3, FABP5P7, CD53, GLYCTK, TNFRSF21, CGAS, FPR1, GPRIN1, CAP1, FCGR1A, APOL1,
ALG1, CFL1, LOXL2, FHOD1, WARS1, ARPC1B, SERPINB3, TGFB1, PGAM1, MTHFD2, RAB31, EIF4EBP1, PXDN, PGF, LPCAT1, C19orf38, PSMD1, COL15A1, COL4A1, PLEKHG2, DDX39A, NLRX1, PLAUR, CTPS1, ENG,
PACC1, FKBP1A, SLC35C1, KRT6C, ADAP2, SHC1, CHN1, LGALS9C, INA, DYSF, SH2D2A, STING1, PYGL, FBXO10, ADGRF1, IFITM3, CHAC1, AKR1B10, GPR68, ULBP2, GARS1, LILRB3, S100A2, LGALS9B, PIK3CD,
CLEC7A, RABIF, SLC20A1, LDHA, WAS, ELK3, GPR15LG, ADM2, CDC25B, LCE3D, CXCL2, TPM3, MYO1H, AEN, PTPRE, LSM12, RAP2B, CCR5, OASL, PRSS27, SH3TC1, CTSL, NMI, IFITM1, TMEM165

Down-regulated or lower (250):
ABHD12B, AC025335.1, ACADL, ACVR2A, ADCY2, AGFG2, AHNAK2, ALDH3A2, ANKDD1B, ANKRD33B, APBA1, AQP9, ARHGEF26, ARHGEF28, ATP13A5, BBS2, BCAR3, BCL2, BMP2, BOC, BTC, C10orf67, C14orf132, C1QTNF7, CA13,
CA3, CACNA1H, CACNA2D2, CADM3, CBX7, CCND1, CDH12, CDH20, CDKN1B, CEP126, CES4A, CFAP90, CHAD, CHADL, CHP2, CHRM1, CHRM4, CIMAP3, CIMIP2B, CLDN1, CLDN16, CLDN23, CLDN8, CLEC2A, CMYA5,
CNGA1, CNTN2, COA5, COBL, COQ8A, CRBN, CRY2, CTDSPL, CTPS2, CYP2W1, CYP39A1, DACT2, DCST2, DISP1, DLG2, DMAC2L, DNAI7, DORIP1, DPP6, EDA, EDIL3, EEF2K, EFHC1, EML2, EMX2,
EPB41L4B, EPHB1, EPHX2, EPN2, ETNK2, EZH1, F3, FAM117A, FAM131A, FAM13A, FAM153A, FAM221A, FAM227B, FAM234B, FBXL16, FMO5, FOXP2, FOXQ1, GAN, GDF7, GGT7, GJB4, GLS2, GPC2, GPD1L,
GPNMB, GPRASP1, GPRASP2, GSTM2, GTF2IRD2B, H6PD, HSD11B1, ID4, IFT122, IL34, IL37, IMMP2L, INPP5A, IQCN, IRS2, JADE1, KDSR, KLRF2, KRT77, L3MBTL4, LCE5A, LDAF1, LEPR, LFNG, LMBRD1,
LONRF1, MAGEE1, MAGI1, MAST1, MATCAP2, MINDY3, MPIG6B, MTURN, MYH14, N4BP2L1, N4BP2L2, NAP1L2, NMNAT3, NPIPB9, NR3C2, NRXN3, NUMA1, ODAD1, OPHN1, ORC4, OTUD1, P4HTM, PAIP2B, PAK3, PCDH20,
PCDHGA6, PELI2, PHYHD1, PHYHIP, PKD1, PLCH2, PNPLA7, POU6F1, PPM1A, PRKAB2, PRODH, PTPN21, PTPRU, R3HDM2, RAB3B, RABL2A, RAPGEFL1, RFESD, RGMB, RHOBTB3, RNF128, RNF180, RNF43, RORC, RP11-701H24.9,
RP11-98L5.5, RPS6KA6, RRAGB, RSPH1, RTN4RL1, RYK, SALL2, SAPCD1, SARM1, SCEL, SCIN, SDC4, SESN1, SLC13A3, SLC25A27, SLC2A12, SLC47A1, SLITRK6, SMIM10L2A, SMIM10L2B, SNTB1, SOX5, SP5, SPAG1, SPAG16,
SPATA18, SPATA6, SRGAP2C, SSBP2, STUM, SUSD2, SVIP, SYNE1, SYNGR1, TBATA, TCEAL1, TCTN2, THRA, TMEM132B, TMEM167B, TMEM231, TMEM237, TMEM255A, TMEM43, TMPRSS6, TRIM45, TRPV6, TSPYL2, UGT3A2, USP30,
USP54, VPS26B, WFIKKN2, WFS1, WLS, WNT2B, XPC, ZNF134, ZNF204P, ZNF251, ZNF273, ZNF274, ZNF34, ZNF383, ZNF395, ZNF418, ZNF568, ZNF577, ZNF606, ZNF677, ZNF704, ZNF717, ZNF766, ZNF875, ZSCAN18

Gene set: Atopic Dermatitis Displays Stable GSE157194 1
Study: GSE157194
